Gene list: CPC012 NEU 24H-BRD-A15010982-10.0
Species: Homo sapiens
Database: Enrichr library LINCS L1000 Chem Pert
Set type: genes differentially expressed after treatment with a drug or compound
Resource: https://clue.io/

Up-regulated or higher (78):
- AAGAB (alpha and gamma adaptin binding protein)
- ADAMTS8 (ADAM metallopeptidase with thrombospondin type 1 motif 8)
- ADH5 (alcohol dehydrogenase 5 (class III), chi polypeptide)
- AIMP2 (aminoacyl tRNA synthetase complex interacting multifunctional protein 2)
- AKR1C2 (aldo-keto reductase family 1 member C2)
- ALDOB (aldolase, fructose-bisphosphate B)
- ASRGL1 (asparaginase and isoaspartyl peptidase 1)
- ATRAID (all-trans retinoic acid induced differentiation factor)
- C5 (complement C5)
- CALM3 (calmodulin 3)
- CCL25 (C-C motif chemokine ligand 25)
- CCND1 (cyclin D1)
- CDHR1 (cadherin related family member 1)
- CDK10 (cyclin dependent kinase 10)
- CDKN1B (cyclin dependent kinase inhibitor 1B)
- CHEK1 (checkpoint kinase 1)
- CHMP1B (charged multivesicular body protein 1B)
- CLDN7 (claudin 7)
- CNMD (chondromodulin)
- CNTN1 (contactin 1)
- CORIN (corin, serine peptidase)
- CPED1 (cadherin like and PC-esterase domain containing 1)
- CROCC (ciliary rootlet coiled-coil, rootletin)
- CTBP2 (C-terminal binding protein 2)
- CTF1 (cardiotrophin 1)
- DCUN1D4 (defective in cullin neddylation 1 domain containing 4)
- DICER1 (dicer 1, ribonuclease III)
- DTL (denticleless E3 ubiquitin protein ligase adapter)
- DYNC2LI1 (dynein cytoplasmic 2 light intermediate chain 1)
- DYRK1B (dual specificity tyrosine phosphorylation regulated kinase 1B)
- ECEL1 (endothelin converting enzyme like 1)
- EDEM3 (ER degradation enhancing alpha-mannosidase like protein 3)
- ELAC2 (elaC ribonuclease Z 2)
- ERG28 (ergosterol biosynthesis 28 homolog)
- ERLIN1 (ER lipid raft associated 1)
- EZH2 (enhancer of zeste 2 polycomb repressive complex 2 subunit)
- FAM234B (family with sequence similarity 234 member B)
- FBN1 (fibrillin 1)
- FOXO1 (forkhead box O1)
- FSCN1 (fascin actin-bundling protein 1)
- GCFC2 (GC-rich sequence DNA-binding factor 2)
- GDI2 (GDP dissociation inhibitor 2)
- GNA11 (G protein subunit alpha 11)
- GYS1 (glycogen synthase 1)
- HLA-B (major histocompatibility complex, class I, B)
- HNF4G (hepatocyte nuclear factor 4 gamma)
- HSP90B1 (heat shock protein 90 beta family member 1)
- IFNA2 (interferon alpha 2)
- IL6ST (interleukin 6 cytokine family signal transducer)
- INHBE (inhibin subunit beta E)
- KCNF1 (potassium voltage-gated channel modifier subfamily F member 1)
- KCNJ12 (potassium inwardly rectifying channel subfamily J member 12)
- KLHL21 (kelch like family member 21)
- LAMA4 (laminin subunit alpha 4)
- LAMB4 (laminin subunit beta 4)
- MVB12B (multivesicular body subunit 12B)
- NFIB (nuclear factor I B)
- P4HA2 (prolyl 4-hydroxylase subunit alpha 2)
- PHGDH (phosphoglycerate dehydrogenase)
- PMAIP1 (phorbol-12-myristate-13-acetate-induced protein 1)
- POLE2 (DNA polymerase epsilon 2, accessory subunit)
- PRR5 (proline rich 5)
- PTK2B (protein tyrosine kinase 2 beta)
- RAB3GAP1 (RAB3 GTPase activating protein catalytic subunit 1)
- RASA1 (RAS p21 protein activator 1)
- RBM15B (RNA binding motif protein 15B)
- RFX1 (regulatory factor X1)
- RGS10 (regulator of G protein signaling 10)
- RRP8 (ribosomal RNA processing 8)
- RUVBL1 (RuvB like AAA ATPase 1)
- SH3BP5 (SH3 domain binding protein 5)
- SLC27A3 (solute carrier family 27 member 3)
- SLC29A1 (solute carrier family 29 member 1 (Augustine blood group))
- SMC1A (structural maintenance of chromosomes 1A)
- SNCA (synuclein alpha)
- SNHG20 (small nucleolar RNA host gene 20)
- VCAN (versican)
- ZNF821 (zinc finger protein 821)

Down-regulated or lower (109):
ABCF3, ACTB, ACTR5, ADAM28, ADAMTS6, ADAR, ADGRL4, AFM, AGXT, AHCYL2, AICDA, AJAP1, AKR7A2, ALDH18A1, ALDH4A1, ALDH9A1, ALDOA, AP3S2, APMAP, ARHGAP33, ARL6IP4, ASPH, ATG4A, ATP6V1C1, BAD,
BAIAP2, C1orf21, CA3, CAST, CCL8, CD68, CD7, CDC14B, CDC25A, CDC27, CLEC1B, CLIC4, CNOT4, COL1A1, COL4A3, COL6A1, COMMD4, CRISP1, DBH, DMPK, DOP1A, DPM3, ECE2, ECPAS, EIF1AX,
EPHX2, ESRRA, FASTKD1, FGFR1, FKBP14, FN3K, GAPDH, GFPT1, GNB5, GRIK1, H2BC8, HBB, HLA-DRA, IER3, IGF1R, IGFBP6, IL17RC, IQGAP1, KCND2, KIAA0319L, KIFBP, KIR3DL1, KLHL20, LINC00574, LONRF3,
LSR, MAB21L1, MCM3, MYL9, NAXD, NOP14-AS1, NQO1, NR3C1, NR3C2, NRSN2, NUP62, PLS1, PPARD, PPIB, PPIC, PPID, PPP1R7, PRMT8, PSME2, PTPN13, QKI, RETREG2, SATB1, SCAND1, SKIC2,
STAMBP, STAT5B, TADA3, TAF1D, TMEM230, TWF2, ULK2, VARS1, YME1L1
